# MAPK8IP2

Organism: Homo sapiens
Source: CM4AI KOLF21J CRISPRi Gene Perturbation Atlas, Harmonizome

Up-regulated genes (252):
ABCC3, ABCG4, ACOT2, ACTA2, ADAM12, ADGB, AGBL1, AGR2, AKAP7, ALDH3B1, ALG10B, ANGPTL4, ANKRD33, ANKRD37, APLN, APTX, AQP1, ARHGDIB, ARL13A, ARL6IP5, ARMCX6, ART3, ASMT, ATG4A, AXL,
BAAT, BAHCC1, BBS5, BCO1, BHLHA9, BTG1, BTK, C19orf38, C19orf85, C20orf203, C8orf74, C9, C9orf153, CA6, CAMK2B, CASP3, CASP9, CCDC158, CCER2, CCR4, CD177, CD79A, CDK14, CDNF, CFAP276,
CHRNA4, CIITA, CLPSL1, CORO2B, COX6B2, COXFA4L2, CPAP, CPO, CTF1, CYB5B, CYP2E1, CYP3A4, DACH2, DMTN, DNAJC2, DND1, DPH2, DPRX, ECSCR, ELAVL2, ELFN2, ENPP6, EPCIP, EPHB3, ERAS,
ERMN, FAM24B, FHIP2B, FIBIN, FNDC8, FOXL2, FOXO6, FOXP3, FXYD3, FZD8, GALNT15, GAPDHS, GATA1, GATA5, GC, GFI1B, GLDN, GNG8, GOLGA8N, GOLGA8R, GPR68, GPRASP3, GRM6, GRSF1, GSG1,
GSTT2B, H2BC8, H4C1, HACL2, HDAC9, HLA-DOB, HLA-G, HPD, HSF5, IGFBP3, IGFL2, IL16, IL21R, INKA1, IPPK, ITGB1BP2, ITGB7, ITIH2, ITK, ITLN2, ITPRID1, KANK4, KCNA5, KCNJ9, KCNK13,
KCNK2, KCTD11, KHDC3L, KRT15, LCN10, LGSN, LMO1, LMO2, LMX1B, LOC124902694, LOC124903372, LOX, LRRC37A, LRRIQ3, LTA, LYG1, LYLDT1, MAGIX, MEIS2, MMP20, MOS, MPHOSPH10, MS4A4A, MUC19, MYBPH,
MYLK4, NCMAP, NLRP13, NPAP1, NPIPA5, NPIPA7, NR1I3, NRP2, NT5C3A, NTSR1, OR10AG1, OR52E5, OTUD6A, OVCH2, PAQR9, PARP15, PARVG, PGF, PHYHIPL, PIKFYVE, PITX2, PIWIL2, PKHD1L1, PLB1, PON1,
POU3F3, PROC, PRPF40B, PRSS22, PSG9, PSKH2, PTCD1, PTCH1, PTGER3, PTHLH, PTPN11, PTPN18, PTPRC, PVRIG, RAB3IL1, RASGRP3, RDH16, RGPD4, RGS9, RHEX, RHOV, RNF41, S100Z, SCX, SDHAF1,
SEMA3G, SHC4, SIAE, SINHCAF, SKAP1, SLC10A5, SLC15A5, SLC16A8, SLC22A11, SLC2A9, SLC30A10, SLC35F4, SLC3A2, SMCO2, SNX18, SPMIP10, SPMIP8, SPNS2, SPTBN5, SRGN, SYCP2, TADA2B, TC2N, TDRD1, TFCP2L1,
THOP1, TIE1, TLR6, TM4SF20, TMEM126A, TMEM151A, TNFRSF18, TNFRSF4, TNMD, TNN, TNPO3, TPO, TRIM77, TRPM1, TRPV3, TSLIG3B, TSNAXIP1, TTLL13, TXLNB, UPK1B, VN1R1, VSTM5, VTCN1, WDR64, ZFP3,
ZIC1, ZNF841
